Gene list: BRD-K48680503
Species: Homo sapiens
Database: Harmonizome dataset LINCS L1000 CMAP Chemical Perturbation Consensus Signatures
Set type: small molecule perturbation
Association: gene-small molecule associations by differential expression of gene following small molecule perturbation
Measurement: gene expression by L1000 assay

Increased expression (49):
- PLA2G15 (phospholipase A2 group XV)
- FRZB (frizzled related protein)
- EPYC (epiphycan)
- OPN1SW (opsin 1, short wave sensitive)
- COL8A2 (collagen type VIII alpha 2 chain)
- CYSLTR1 (cysteinyl leukotriene receptor 1)
- TBC1D31 (TBC1 domain family member 31)
- DCAF13 (DDB1 and CUL4 associated factor 13)
- PCDH9 (protocadherin 9)
- SLC29A3 (solute carrier family 29 member 3)
- TNFRSF11A (TNF receptor superfamily member 11a)
- ZNF749 (zinc finger protein 749)
- LNPEP (leucyl and cystinyl aminopeptidase)
- RCAN3 (regulator of calcineurin 3)
- THSD4 (thrombospondin type 1 domain containing 4)
- TSPAN15 (tetraspanin 15)
- KIF14 (kinesin family member 14)
- HOXD13 (homeobox D13)
- KATNB1 (katanin regulatory subunit B1)
- TMC6 (transmembrane channel like 6)
- POMT1 (protein O-mannosyltransferase 1)
- ADORA3 (adenosine A3 receptor)
- RNF19A (ring finger protein 19A, RBR E3 ubiquitin protein ligase)
- DRD4 (dopamine receptor D4)
- SCGB1D1 (secretoglobin family 1D member 1)
- TLR7 (toll like receptor 7)
- IPO13 (importin 13)
- COG7 (component of oligomeric golgi complex 7)
- CRYBA2 (crystallin beta A2)
- CASP10 (caspase 10)
- SLC28A3 (solute carrier family 28 member 3)
- ISG20L2 (interferon stimulated exonuclease gene 20 like 2)
- TMX2 (thioredoxin related transmembrane protein 2)
- ZNF549 (zinc finger protein 549)
- EOGT (EGF domain specific O-linked N-acetylglucosamine transferase)
- SSPN (sarcospan)
- SLC12A2 (solute carrier family 12 member 2)
- TASL (TLR adaptor interacting with endolysosomal SLC15A4)
- RNF114 (ring finger protein 114)
- IL12A (interleukin 12A)
- DENND3 (DENN domain containing 3)
- TUBA1C (tubulin alpha 1c)
- C11orf24 (chromosome 11 open reading frame 24)
- NPVF (neuropeptide VF precursor)
- PDE6B (phosphodiesterase 6B)
- OMP (olfactory marker protein)
- ULK4 (unc-51 like kinase 4)
- ABL2 (ABL proto-oncogene 2, non-receptor tyrosine kinase)
- NKX2-2 (NK2 homeobox 2)

Decreased expression (45):
- NFATC3 (nuclear factor of activated T cells 3)
- VIPR1 (vasoactive intestinal peptide receptor 1)
- LRRN2 (leucine rich repeat neuronal 2)
- EFCAB6 (EF-hand calcium binding domain 6)
- RORC (RAR related orphan receptor C)
- THY1 (Thy-1 cell surface antigen)
- MYL10 (myosin light chain 10)
- PKLR (pyruvate kinase L/R)
- SLC17A4 (solute carrier family 17 member 4)
- GJB1 (gap junction protein beta 1)
- CCKAR (cholecystokinin A receptor)
- PHLPP2 (PH domain and leucine rich repeat protein phosphatase 2)
- NFATC4 (nuclear factor of activated T cells 4)
- NKAIN1 (sodium/potassium transporting ATPase interacting 1)
- IL3RA (interleukin 3 receptor subunit alpha)
- MLXIPL (MLX interacting protein like)
- RPA3 (replication protein A3)
- GSTA1 (glutathione S-transferase alpha 1)
- FMO3 (flavin containing dimethylaniline monoxygenase 3)
- ONECUT1 (one cut homeobox 1)
- TAC3 (tachykinin precursor 3)
- NHEJ1 (non-homologous end joining factor 1)
- DCPH1 (damage control phosphatase 1)
- WNT5A (Wnt family member 5A)
- MYL7 (myosin light chain 7)
- QTRT1 (queuine tRNA-ribosyltransferase catalytic subunit 1)
- ALS2CL (ALS2 C-terminal like)
- ACVR1B (activin A receptor type 1B)
- AKAP8 (A-kinase anchoring protein 8)
- CHN1 (chimerin 1)
- USO1 (USO1 vesicle transport factor)
- HOXC11 (homeobox C11)
- MTHFS (methenyltetrahydrofolate synthetase)
- PAN2 (poly(A) specific ribonuclease subunit PAN2)
- MST1 (macrophage stimulating 1)
- MYOD1 (myogenic differentiation 1)
- WNT8B (Wnt family member 8B)
- ARHGEF17 (Rho guanine nucleotide exchange factor 17)
- MED13L (mediator complex subunit 13L)
- NHLH1 (nescient helix-loop-helix 1)
- RAB17 (RAB17, member RAS oncogene family)
- WWC2 (WW and C2 domain containing 2)
- SEMA4A (semaphorin 4A)
- CTAGE9 (CTAGE family member 9)
- ZNF277 (zinc finger protein 277)
